CPC018 ASC 24H-vorinostat-10.0
Homo sapiens, Enrichr library LINCS L1000 Chem Pert

Set type: genes differentially expressed after treatment with a drug or compound
Resource: https://clue.io/

Up-regulated or higher (139):
- ABCC3 (ATP binding cassette subfamily C member 3)
- ACAT2 (acetyl-CoA acetyltransferase 2)
- ACOX1 (acyl-CoA oxidase 1)
- ACTL7A (actin like 7A)
- ACVR1B (activin A receptor type 1B)
- ADCY9 (adenylate cyclase 9)
- AGL (amylo-alpha-1,6-glucosidase and 4-alpha-glucanotransferase)
- AKAP9 (A-kinase anchoring protein 9)
- ALDH3A1 (aldehyde dehydrogenase 3 family member A1)
- ALDH7A1 (aldehyde dehydrogenase 7 family member A1)
- ALMS1 (ALMS1 centrosome and basal body associated protein)
- ALOX15B (arachidonate 15-lipoxygenase type B)
- ANGPTL2 (angiopoietin like 2)
- ANKRD34C (ankyrin repeat domain 34C)
- APBB2 (amyloid beta precursor protein binding family B member 2)
- AQP1 (aquaporin 1 (Colton blood group))
- ARHGEF18 (Rho/Rac guanine nucleotide exchange factor 18)
- ARID1A (AT-rich interaction domain 1A)
- ARID5B (AT-rich interaction domain 5B)
- ARRB2 (arrestin beta 2)
- ATP6V0A2 (ATPase H+ transporting V0 subunit a2)
- ATXN1 (ataxin 1)
- ATXN2L (ataxin 2 like)
- BABAM2 (BRISC and BRCA1 A complex member 2)
- BAP1 (BRCA1 associated deubiquitinase 1)
- BMP15 (bone morphogenetic protein 15)
- BPI (bactericidal permeability increasing protein)
- BRMS1 (BRMS1 transcriptional repressor and anoikis regulator)
- C1QB (complement C1q B chain)
- C2CD2L (C2CD2 like)
- C6orf120 (chromosome 6 open reading frame 120)
- C9ORF38
- CACNA1D (calcium voltage-gated channel subunit alpha1 D)
- CALM1 (calmodulin 1)
- CAMK2B (calcium/calmodulin dependent protein kinase II beta)
- CARHSP1 (calcium regulated heat stable protein 1)
- CARMIL1 (capping protein regulator and myosin 1 linker 1)
- CCR1 (C-C motif chemokine receptor 1)
- CCR9 (C-C motif chemokine receptor 9)
- CDC14B (cell division cycle 14B)
- CDC25A (cell division cycle 25A)
- CDC40 (cell division cycle 40)
- CDK10 (cyclin dependent kinase 10)
- CDKN2D (cyclin dependent kinase inhibitor 2D)
- CLDN7 (claudin 7)
- CMPK1 (cytidine/uridine monophosphate kinase 1)
- CNOT4 (CCR4-NOT transcription complex subunit 4)
- COL1A1 (collagen type I alpha 1 chain)
- COLGALT2 (collagen beta(1-O)galactosyltransferase 2)
- COPS7B (COP9 signalosome subunit 7B)
- COPS8 (COP9 signalosome subunit 8)
- COPZ2 (coat protein complex I subunit zeta 2)
- CORO1A (coronin 1A)
- CST8 (cystatin 8)
- DAG1 (dystroglycan 1)
- DDX52 (DExD-box helicase 52)
- DHRS12 (dehydrogenase/reductase 12)
- DKK3 (dickkopf Wnt signaling pathway inhibitor 3)
- DMTN (dematin actin binding protein)
- DMWD (DM1 locus, WD repeat containing)
- DNAH6 (dynein axonemal heavy chain 6)
- DNPH1 (2'-deoxynucleoside 5'-phosphate N-hydrolase 1)
- DPT (dermatopontin)
- DPY19L2P2 (DPY19L2 pseudogene 2)
- DR1 (down-regulator of transcription 1)
- DRG1 (developmentally regulated GTP binding protein 1)
- DTNA (dystrobrevin alpha)
- ECEL1 (endothelin converting enzyme like 1)
- EHD4 (EH domain containing 4)
- ELK1 (ETS transcription factor ELK1)
- ENDOU (endonuclease, poly(U) specific)
- ENPP1 (ectonucleotide pyrophosphatase/phosphodiesterase 1)
- EPS8L1 (EPS8 signaling adaptor L1)
- FAM50B (family with sequence similarity 50 member B)
- GAR1 (GAR1 ribonucleoprotein)
- GCLC (glutamate-cysteine ligase catalytic subunit)
- GHR (growth hormone receptor)
- GNAI3 (G protein subunit alpha i3)
- GNAS (GNAS complex locus)
- GOLGA1 (golgin A1)
- GRK6 (G protein-coupled receptor kinase 6)
- HADHA (hydroxyacyl-CoA dehydrogenase trifunctional multienzyme complex subunit alpha)
- HAVCR1 (hepatitis A virus cellular receptor 1)
- HLA-DRA (major histocompatibility complex, class II, DR alpha)
- HMGXB4 (HMG-box containing 4)
- HNRNPL (heterogeneous nuclear ribonucleoprotein L)
- HSPH1 (heat shock protein family H (Hsp110) member 1)
- IGHM (immunoglobulin heavy constant mu)
- IL16 (interleukin 16)
- IL6ST (interleukin 6 cytokine family signal transducer)
- IP6K2 (inositol hexakisphosphate kinase 2)
- IPO13 (importin 13)
- IQGAP1 (IQ motif containing GTPase activating protein 1)
- ITCH (itchy E3 ubiquitin protein ligase)
- ITGB2 (integrin subunit beta 2)
- ITIH4 (inter-alpha-trypsin inhibitor heavy chain 4)
- JAG2 (jagged canonical Notch ligand 2)
- KCNK10 (potassium two pore domain channel subfamily K member 10)
- KCNN4 (potassium calcium-activated channel subfamily N member 4)
- KCNQ1 (potassium voltage-gated channel subfamily Q member 1)
- KDM6A (lysine demethylase 6A)
- KLHL26 (kelch like family member 26)
- KNOP1 (lysine rich nucleolar protein 1)
- LDLRAP1 (low density lipoprotein receptor adaptor protein 1)
- LTBP4 (latent transforming growth factor beta binding protein 4)
- MAP3K4 (mitogen-activated protein kinase kinase kinase 4)
- MEIS3P1 (Meis homeobox 3 pseudogene 1)
- MELK (maternal embryonic leucine zipper kinase)
- MIF (macrophage migration inhibitory factor)
- MINDY1 (MINDY lysine 48 deubiquitinase 1)
- MLLT11 (MLLT11 transcription factor 7 cofactor)
- MTERF3 (mitochondrial transcription termination factor 3)
- MTF2 (metal response element binding transcription factor 2)
- MTMR7 (myotubularin related protein 7)
- NAXD (NAD(P)HX dehydratase)
- NBR1 (NBR1 autophagy cargo receptor)
- NFKB2 (nuclear factor kappa B subunit 2)
- NSUN6 (NOP2/Sun RNA methyltransferase 6)
- PCM1 (pericentriolar material 1)
- PGM1 (phosphoglucomutase 1)
- PHKB (phosphorylase kinase regulatory subunit beta)
- PIN1P1 (peptidylprolyl cis/trans isomerase, NIMA-interacting 1 pseudogene 1)
- PNP (purine nucleoside phosphorylase)
- PPP1R3D (protein phosphatase 1 regulatory subunit 3D)
- PPP6R1 (protein phosphatase 6 regulatory subunit 1)
- PROS1 (protein S)
- PTK2B (protein tyrosine kinase 2 beta)
- RAB3GAP2 (RAB3 GTPase activating non-catalytic protein subunit 2)
- RASA1 (RAS p21 protein activator 1)
- RELB (RELB proto-oncogene, NF-kB subunit)
- RETREG2 (reticulophagy regulator family member 2)
- SLC25A4 (solute carrier family 25 member 4)
- SRCAP (Snf2 related CREBBP activator protein)
- SSBP2 (single stranded DNA binding protein 2)
- TAF7L (TATA-box binding protein associated factor 7 like)
- TCP10L3 (t-complex 10 like 3 (pseudogene))
- TMEM230 (transmembrane protein 230)
- WASHC3 (WASH complex subunit 3)
- WHRN (whirlin)

Down-regulated or lower (214):
AASDHPPT ABCE1 ABL2 ACVR1 ADAMTS8 ADCY2 ADGRE3 ADRB3 AGAP2 AGER AICDA AKR1C1 AKT3 ALG12 ALMS1 ALOX5AP ALX3 AMD1 ANKRD12 ANKRD2 ANP32A AP3S2 APBB2 APC2 APOBEC3G
APOC4 ARHGAP25 ARHGAP26 ARL3 ASGR1 ASGR2 ASH1L ASPN ATF4 ATMIN ATP6V1E1 ATXN2 ATXN3 AURKA B3GALT1 B4GALT1 BAD BBS10 BCR BFAR BHLHE40 BLCAP BLNK BLOC1S1 BMP7
BRCA2 BRD4 BUB1 C1orf159 C2CD2 CA4 CAMK2G CCDC25 CCT8L2 CCZ1 CD24 CD247 CD52 CD81 CDC14B CDK19 CDK6 CHD7 CHRNG CLINT1 CLN3 COA1 CPA2 CR2 CROCC
CRYZ CTSE CYLD CYP1A1 CYTH1 DAXX DCK DDX3X DENR DGCR6L DICER1 DLEC1 DLG1 DMAC2L DNAH9 DNAJC6 DOCK6 DTNB DUSP4 EIF3M EIF5B ELP1 EP300 EPHB1 EPRS1
EPS15 ERC2 FAM53B FOXG1 FRK GABPA GABRR2 GDI2 GFAP GJB5 GLOD4 GLRX5 GNAT1 GOLGA8A GOLPH3 GPX1 H3C11 H4C4 HAX1 HBB HBS1L HDAC6 HESX1 HINT1 HOXA6
HPCAL4 HSPA13 HSPG2 IARS2 ICAM3 ID4 IER3IP1 IFNA2 IFNGR1 IGF2R IKBKB IL12A IL1A ILK ITCH ITPR3 JPT2 KNL1 LGI1 LOC100287387 LYRM1 MEP1A MFSD1 MMP2 MNAT1
MOG MVB12B MYL9 NALF2 NAV2 NCKAP1 NPEPL1 NRSN2 NRTN NTRK2 NUCB2 NUP133 OGT OR1A2 OXSM PAK4 PDZK1 PKLR PLXNA1 PMM2 PODXL POLD4 PPAN PPP1R14B PREPL
PRKAR1B PSTPIP1 PTGDR PTH RAB11B RBM15B REEP4 RFPL2 RFX5 RITA1 RNMT RPA1 RPL18 RPS6 RREB1 SH3BP5 SIKE1 SLC22A1 SLC25A46 SLC30A10 SLF2 SOX11 SPINK2 SSTR3 STAT5B
TAF6 TBC1D16 TCF12 TIMM17B TMCO1 TMEM267 TOP2A TUBB6 UBE3C USP14 UTP25 WSB1 ZC2HC1C ZNF821
